AC-54-UG49_1uM
Homo sapiens, Harmonizome dataset NIBR DRUG-seq U2OS MoA Box Gene Expression Profiles

Dose=1uM, Proadifen, Cytochrome P450 Inhibitors;Neuronal Nitric Oxide Synthase Inhibitors;Potassium Channel Blockers targeting NOS1 (Novartis, 4910)

Link: https://pubchem.ncbi.nlm.nih.gov/compound/4910
Set type: drug perturbation
Association: gene-drug perturbation associations by differential expression of gene following drug perturbation
Measurement: gene expression by RNA-seq

Increased expression (7):
PQBP1, XAGE1A, RPL35, RPL22, ELOB, RPL31, UBC

Decreased expression (2):
PHGDH, DPAGT1
